# KDR knockdown 96h PC3

Organism: Homo sapiens
Source: Enrichr library L1000 Kinase and GPCR Perturbations
Set type: genes differentially expressed after knockdown, knockout, mutation or overexpression of the named gene
Resource: https://clue.io/

Up-regulated or higher (300):
PYY, SOCS7, VENTXP1, DLG1, RAB9BP1, H4C7, ATP12A, SLC4A4, TEX12, CDY1, CTAGE11P, CYLC1, AKAP6, KCNMB3, LLPH, SLC25A30, OR10H2, RPL3, CDON, GPALPP1, OR7E19P, PLA2G1B, TRPC3, JAK3, NEU2,
ZNF778, ETV7, ZBTB6, PMCHL1, CDC40, SMG7-AS1, HERC2P3, IL12A, MC3R, MROH9, TAS2R7, TCP10L3, ZNF345, LATS1, TRPV5, PTPRA, IMPG1, GRIK2, ADARB2, ACR, ZSCAN12, IL4, REST, COX7A2L, DRD1,
GP5, NEUROD4, SLC6A20, AGTR2, BTRC, SLCO1A2, EXOSC1, ASTE1, RGS12, ATP6V1D, GRIP1, YTHDC1, GPR37, UBA52, PSG3, MIP, TLX2, ADGRV1, ZCCHC4, ZNF14, ZNF155, SLC2A4, ANKRD36, LHCGR, NDUFAF5,
ZPBP, DIAPH2-AS1, RARS2, WNT11, SNPH, ENTPD7, ZNF674, RNF32, FAM13C, ABCB9, FLJ20712, IFNA8, ADAM5, LINC00588, RBMY2FP, PDYN, AGTR1, LOC100130354, FAIM2, ADAMTS6, KIAA0509, RAB35, NPVF, LOC100127886, SNX13,
FOXO3, PRPF18, MCF2L2, DCAF13, ELP3, ZNF132, GLRA3, RBM5, PIWIL1, ARNT, RPL7, S100G, ELOA2, TRIM23, HOXD1, EAF2, FASLG, PCDHGB6, GPR6, CFAP68, SCN11A, SCN10A, DKFZP434C153, RAB40A, ZNF440,
HTR6, CD53, ACE2, KLHL20, CNR1, CCNK, RPL29, FOXN3-AS2, SNAPC3, MED4, CHRNB3, CCDC144A, SLC17A5, CNTNAP3B, AMELX, MAGEB4, AKIRIN2-AS1, TAF1B, TULP2, PSG6, SLC20A2, GK2, GCM1, FRMPD1, PABPC1,
ZNF134, F2RL3, ZNF157, FOXN2, KRTAP4-7, PSG1, TIAL1, IL19, ZNF442, STUB1, PCDHGA1, HABP4, MTMR7, TRMT44, SMAD5-AS1, RAD21L1, IL1RAPL1, ROBO4, IQCH, SBNO1, LINC01587, PPP4R2, CBL, TBX4, KCNJ13,
ERICH1, IL3, SP3P, GOLGA8G, APOC2, SLC4A10, AGPAT4, MKRN3, GTPBP10, HS3ST3B1, ADAM18, PREPL, PLA2G3, LCMT2, ZNF688, PTH, DNAH6, CTAGE1, ZXDB, BRS3, ZFP2, C2orf42, CMKLR2, LOC1720, SLC6A2,
CDH9, APC, ATXN3L, OR11A1, PSG2, CATSPERG, LOC100093698, PBRM1, PSG7, CFAP43, TMF1, CCDC92, PDGFA, GAD2, LMTK1, ADRA1D, ZNF80, FBXW10B, BRSK2, EDDM3A, H1-4, TMEM260, SPHK2, CEACAM21, KLHL24,
ZNF224, ARPP21, PKD1L1-AS1, ZNF174, AP4E1, UTP14C, LILRA1, PCDHGC3, HR44, SPATA31F2P, KNL1, FLJ13224, ADAMTS20, RAB11FIP3, PKDREJ, ALAS1, SP4, GNAO1, GPR135, TPT1, ZNF518A, ZNF287, RPAIN, RPRD2, ZNF225,
OR7E24, RPS6, SPO11, PDE12, SFRP5, LINC00474, UGDH, PDE6C, CCDC7, KEAP1, NTRK1, TAS2R9, AMOT, KIAA1654, CEBPG, FAM168A, CELF3, LOC100288594, PACC1, RFPL1S, IFNA2, CERNA1, TULP4, CYLC2, NIPAL3,
GP6, TNP2, TRIM62, IL17A, RPS25, OR2F2, DISC1, MUSK, TSBP1, ZNF460, TAS2R3, LOC100505960, OPRM1, KCNH6, COL4A3, PRKN, GIPR, PHF14, ZIM2, LPIN1, HIF1AN, ACAP1, TRPC5, TEF, TIGD6

Down-regulated or lower (300):
AAAS, ABCD4, ABCG4, ACOX3, ACTB, ACTN3, ADAM20, ADCK2, ADCY10, ADM2, AGBL2, AGK, AMELY, ANKRD53, AP4S1, ASIP, AZGP1P1, B4GALNT1, BAG5, BAIAP2L2, BIRC5, BORCS8, BPNT1, BRCA1, BRF1,
C10orf95, C7, CACNA1I, CAD, CAPN11, CCDC134, CCKAR, CCT8L2, CDC45, CDK2, CENPF, CEP41, CFAP46, CHAF1B, CHMP6, CHRNE, CHRNG, CIAO1, CIITA, CLSPN, CLUL1, CMKLR1, CNGB1, COLQ, CROCCP3,
CRX, CRYBA4, CTDNEP1, CTSF, DCLK2, DEDD, DELE1, DGCR5, DHODH, DIPK2B, DNAH9, DNAJC4, DOCK3, DOT1L, DPY19L1P1, DRICH1, DSCC1, E2F1, EIF3E, EIF3F, EPB41L2, EPCIP, EPM2A, FAM224A, FANCI,
FCN2, FETUB, FGF21, FGF22, FGF6, FN3KRP, FOXE3, FSHR, FUT5, G6PC2, GART, GCN1, GDNF, GJC2, GNPTAB, GPR107, GPR75, GRID2, GRIK1, GRM8, GSN-AS1, GTF3C4, GTPBP1, GYPE, H2AX,
HAP1, HAUS5, HCFC1, HFE, HLA-DOA, HLA-DPA1, HOXA2, HROB, HYAL4, ID2B, IFT25, IGHG1, IGLV3-19, IGSF9B, IKZF4, IL36R, IL3RA, INE1, INPP5D, IQSEC2, KAT2A, KCNA10, KCNAB3, KCNJ5, KEL,
KIF25, KIR2DS5, KLHL1, KLHL22, KMT2D, KPLCE, KREMEN2, KRT84, L2HGDH, LETM1, LMAN1L, LMO1, LMTK2, LOC100130741, LOC100506935, LOC79999, LPCAT3, LRRN2, LZTS1, MAFK, MAP3K10, MAPK4, MBOAT7, MCM3, MED25,
MED8, MEPE, MINAR1, MKI67, MLXIP, MMP20, MRM1, MRPS16, MRTO4, MUTYH, MYCBP, N4BP3, NAGA, NCAPH, NCR1, NF1, NHERF4, NOL6, NPRL3, NPY2R, NUBP2, NUP107, NUP188, NUP214, NUP88,
OCEL1, OCM2, ODAD2, OR12D3, OR1E1, OR1F1, OR51E2, OR5I1, OSM, PAX4, PAXBP1, PAXIP1, PCCB, PCDHGB5, PDC, PDE4D, PFN1, PHAF1, PHKA2, PHLPP2, PIDD1, PKM, PLCB2, POFUT2, POLE,
POLR3D, POMGNT1, POU3F3, POU6F1, PPIA, PPIEL, PPIL2, PPP1R37, PRDM16, PRKG2, PRORP, PRRG3, PSMC5, PSME3IP1, QPCTL, QTGAL, RAB30, RAD51B, RAP2B, RBM12, RBM42, RBPJL, RECQL5, RFC2, RGS5,
RHO, RNF17, RNF2, RNF5, RORB, RPE65, RPL10, RPL4, RPS2, RPS3A, RPS7, RREB1, RRP15, RTEL1, S1PR2, SAP130, SCIN, SCN5A, SFI1, SHBG, SIRT3, SLC16A8, SLC19A1, SLC22A13, SLC22A7,
SLC25A21, SLC25A6, SLC28A2, SLC34A1, SLC38A7, SLC39A1, SLC5A2, SLC67A2, SMAD4, SMPD1, SNX29, SNX6, SOCS3, SPTBN4, SRRT, TAFAZZIN, TAPBP, TCERG1, TDRKH, TEDC2, TG, TIMELESS, TMED10, TMEM109, TNFRSF9,
TOP3A, TP53BP1, TPT1P8, TRAIP, TRAPPC3, TREH, TRHR, TRIM15, TRPV6, TSR3, TUBA3C, TUBA8, TUBGCP4, TXNRD2, TYR, USP10, USP49, WDR4, WDR62, WDTC1, WNT7A, XRCC3, ZNF221, ZNF324B, ZNF692
